# LJP006 HA1E 24H-HG-6-64-01-3.33

Organism: Homo sapiens
Source: Enrichr library LINCS L1000 Chem Pert
Set type: genes differentially expressed after treatment with a drug or compound
Resource: https://clue.io/

Up-regulated or higher (96):
- ABHD4 (abhydrolase domain containing 4, N-acyl phospholipase B)
- ATP1A2 (ATPase Na+/K+ transporting subunit alpha 2)
- CAMK2N1 (calcium/calmodulin dependent protein kinase II inhibitor 1)
- CNOT4 (CCR4-NOT transcription complex subunit 4)
- RNF128 (ring finger protein 128)
- GSDMB (gasdermin B)
- MAOA (monoamine oxidase A)
- PTK2B (protein tyrosine kinase 2 beta)
- MAOB (monoamine oxidase B)
- TMEM35A (transmembrane protein 35A)
- DPP4 (dipeptidyl peptidase 4)
- IRS2 (insulin receptor substrate 2)
- ALDH1A1 (aldehyde dehydrogenase 1 family member A1)
- PRTN3 (proteinase 3)
- COL21A1 (collagen type XXI alpha 1 chain)
- HMGCS1 (3-hydroxy-3-methylglutaryl-CoA synthase 1)
- TPP1 (tripeptidyl peptidase 1)
- FAM117A (family with sequence similarity 117 member A)
- OPN3 (opsin 3)
- MTSS1 (MTSS I-BAR domain containing 1)
- CEBPB (CCAAT enhancer binding protein beta)
- GOLGA8H (golgin A8 family member H)
- ECI1 (enoyl-CoA delta isomerase 1)
- FXYD6 (FXYD domain containing ion transport regulator 6)
- TRDV3 (T cell receptor delta variable 3)
- FCGRT (Fc gamma receptor and transporter)
- TCF7L2 (transcription factor 7 like 2)
- CEBPD (CCAAT enhancer binding protein delta)
- GSAP (gamma-secretase activating protein)
- NUPR1 (nuclear protein 1, transcriptional regulator)
- FRY (FRY microtubule binding protein)
- LGALS8 (galectin 8)
- TRAPPC6A (trafficking protein particle complex subunit 6A)
- SERPINF1 (serpin family F member 1)
- IFITM3 (interferon induced transmembrane protein 3)
- FCGBP (Fc gamma binding protein)
- IMPA2 (inositol monophosphatase 2)
- DDX3Y (DEAD-box helicase 3 Y-linked)
- ALOX5 (arachidonate 5-lipoxygenase)
- ABLIM1 (actin binding LIM protein 1)
- NOP53 (NOP53 ribosome biogenesis factor)
- PBX1 (PBX homeobox 1)
- ASS1 (argininosuccinate synthase 1)
- C14orf132 (chromosome 14 open reading frame 132)
- XYLT1 (xylosyltransferase 1)
- SEL1L3 (SEL1L family member 3)
- ECH1 (enoyl-CoA hydratase 1)
- IDH1 (isocitrate dehydrogenase (NADP(+)) 1)
- SPON2 (spondin 2)
- HSPA2 (heat shock protein family A (Hsp70) member 2)
- SDC3 (syndecan 3)
- WFDC1 (WAP four-disulfide core domain 1)
- GDPD5 (glycerophosphodiester phosphodiesterase domain containing 5)
- TMSB15A (thymosin beta 15A)
- ARHGEF9 (Cdc42 guanine nucleotide exchange factor 9)
- COL3A1 (collagen type III alpha 1 chain)
- PTPRZ1 (protein tyrosine phosphatase receptor type Z1)
- KCNJ2 (potassium inwardly rectifying channel subfamily J member 2)
- OSR2 (odd-skipped related transciption factor 2)
- TRIM2 (tripartite motif containing 2)
- TRD (T cell receptor delta locus)
- ATP9A (ATPase phospholipid transporting 9A)
- EIF1AY (eukaryotic translation initiation factor 1A Y-linked)
- APOC1 (apolipoprotein C1)
- CHAC1 (ChaC glutathione specific gamma-glutamylcyclotransferase 1)
- PLCB1 (phospholipase C beta 1)
- HMGCR (3-hydroxy-3-methylglutaryl-CoA reductase)
- C1QB (complement C1q B chain)
- GABRP (gamma-aminobutyric acid type A receptor subunit pi)
- ALDH3A2 (aldehyde dehydrogenase 3 family member A2)
- IFITM2 (interferon induced transmembrane protein 2)
- GSTT1 (glutathione S-transferase theta 1)
- KDM5D (lysine demethylase 5D)
- PBXIP1 (PBX homeobox interacting protein 1)
- A2M (alpha-2-macroglobulin)
- DLG5 (discs large MAGUK scaffold protein 5)
- BLVRB (biliverdin reductase B)
- IFITM1 (interferon induced transmembrane protein 1)
- TSC22D3 (TSC22 domain family member 3)
- ZFP36 (ZFP36 zinc finger CCCH-type)
- TMT1A (thiol methyltransferase 1A)
- CXADR (CXADR cell adhesion molecule)
- METRN (meteorin, glial cell differentiation regulator)
- PTN (pleiotrophin)
- VWA5A (von Willebrand factor A domain containing 5A)
- CTSK (cathepsin K)
- MMP11 (matrix metallopeptidase 11)
- FGFR2 (fibroblast growth factor receptor 2)
- CASP10 (caspase 10)
- PHGDH (phosphoglycerate dehydrogenase)
- FTH1 (ferritin heavy chain 1)
- PDE4DIP (phosphodiesterase 4D interacting protein)
- SERPING1 (serpin family G member 1)
- PYCARD (PYD and CARD domain containing)
- TXNIP (thioredoxin interacting protein)
- GRIA2 (glutamate ionotropic receptor AMPA type subunit 2)

Down-regulated or lower (109):
ABCE1, AK4, ALCAM, ALDOA, AMIGO2, ANPEP, ATP6V1D, BCL2A1, BNIP3, BTG3, CAV1, CCL2, CCND1, CD24, CD44, CD59, CDH2, CFLAR, COL1A1, CRISP3, CXCL8, CYTH1, DDX21, DHRS2, DLC1,
EDN1, EGF, EGR2, EIF2S1, EIF5, EPHB2, FABP5, FAM162A, FAS, FKBP14, FOSL1, G0S2, GLIPR1, GLS, GNG11, GOLT1B, GRPEL1, HBEGF, IARS2, IER3, IL6, IL6ST, IL7R, IMP4, ITGB3,
KRT10, KRT7, LOX, LOXL2, MAL, MARCKS, MICAL2, MIR22HG, MOK, NEK7, NME1, NOP16, NPY, NRG1, P4HA2, PDLIM4, PFKP, PGAM1, PGK1, PHLDA1, PHLDA2, PIN1, PKM, PLAT, PLOD2,
PNO1, PTX3, RCAN1, RGS4, RHOBTB3, RIOX2, S100A2, SEMA3C, SERPINE1, SFRP1, SINHCAF, SLC25A32, SLC25A46, SLC2A1, SMURF2, SRPRB, STC1, STK17A, TBC1D4, TFPI2, TGFBI, TGFBR2, TGM2, THBS1, TIPARP,
TM4SF1, TPM4, TUBB2A, UAP1, UBE2E3, UBE2G2, VEGFC, ZFP36L1, ZNF185
